Gene set: ambroxol-5319
Species: Homo sapiens
Database: Harmonizome dataset CMAP Signatures of Differentially Expressed Genes for Small Molecules
Set type: small molecule perturbation
Association: gene-small molecule associations by differential expression of gene following small molecule perturbation
Measurement: gene expression by microarray

Increased expression (100):
LARP6 CIDEB NR2F6 PDHA1 LSM4 PCDHB3 FKBP8 MAP3K8 ING1 AHI1 SLC26A2 DZIP3 TRMT11 KSR1 PCNX1 RAD23B MPPED2 TMEM212 MAP4 ADAM10 CSE1L HSF1 RND2 SMARCAL1 ROM1
SGSM3 GAMT KCNJ3 DPYSL4 SNW1 SUZ12P1 KCND3 EML3 MPPE1 E2F4 TMT1A DAPP1 HFE SLC7A8 TEAD3 UBE2J1 ZYX SLC34A2 FOXD1 EP300 PLK4 PLXNB1 PLEKHS1 SRD5A3 RPGR
RIOK3 VIPR1 TEF CDC25C BCL9 RUFY3 ATG3 EGFR RPL23AP32 RAD17 KCNK12 KDM2A FGFR2 FLII TCP11L1 WDR45 POLD1 IFT140 NFKBIB BMP15 SYNGR1 PIERCE1 MAST3 PIK3IP1 RASAL1
F3 CCT6B GPRIN2 LIN7A GUSBP3 CCPG1 DTNA SLC25A21 ZNF79 ANKRD28 NCKAP1 PDE4DIP HOMER3 IL27RA BRF1 TNFRSF11A UBE2D1 MSL3 SYCP2 TENT5C FHL1 TAS2R10 FNDC3A ZKSCAN1 KCNAB1

Decreased expression (98):
ACAD10, ADGRG2, ADRA2C, ALOX12P2, BBC3, CA5BP1, CCDC186, CGREF1, CHAF1B, CLSPN, COCH, COPS7A, DHRS3, EMSY, FANCC, FBXO46, FGGY, FOXJ2, GLB1L2, GNG4, GUCY1B2, H1-0, H1-3, H2AC16, HELZ,
HMBOX1, HMGB3P1, IDI2-AS1, IFI6, ITGA5, KDM5C, KIF13B, KLF7, KLK5, KREMEN2, KRT13, LAMA3, LIG4, LNPEP, LZTR1, MANBA, MBTPS2, MFSD12, MOSPD3, MRM1, MRPL17, MTCL1, MVP, NPM3, OPHN1,
OR7E47P, OSGEPL1, OSMR, PARPBP, PIGZ, PIM1, PLEKHM2, PMCH, PRICKLE3, PROCR, PYCR3, QTRT1, RASSF8, RECQL4, REPS2, RHBDF2, RIBC2, RNF146, RPUSD2, RSPH14, SIK1, SKIC2, SLC35C1, SLC35F5, SLC36A1,
SLC67A1-AS, SMPD2, STAG3, STK16, TAF15, TET3, TGFBRAP1, TIMM50, TINF2, TM6SF1, TMEM184C, TUBA3C, WARS2, WDCP, XAB2, ZBED1, ZBTB22, ZKSCAN3, ZNF14, ZNF16, ZNF205, ZNF350, ZNF778
